Gene set: PER1
Species: Homo sapiens
Database: Harmonizome dataset CM4AI KOLF21J CRISPRi Gene Perturbation Atlas
Description: period circadian clock 1. This gene is a member of the Period family of genes and is expressed in a circadian pattern in the suprachiasmatic nucleus, the primary circadian pacemaker in the mammalian brain. Genes in this family encode components of the circadian rhythms of locomotor activity, metabolism, and behavior. This gene is upregulated by CLOCK/ARNTL heterodimers but then represses this upregulation in a feedback loop using PER/CRY heterodimers to interact with CLOCK/ARNTL. Polymorphisms in this gene may increase the risk of getting certain cancers. Alternative splicing has been observed in this gene; however, these variants have not been fully described. [provided by RefSeq, Jan 2014] (NCBI Entrez Gene Database, 5187)
Set type: gene perturbation
Association: gene-gene perturbation associations by differential expression of gene A following perturbation of gene B
Measurement: gene expression by RNA-seq

Increased expression (183):
MEOX1 USH1G PLVAP HLF TNFRSF13B MERTK FBXL8 IL22RA1 NANOS3 FPR2 ELAVL4 LIX1 PRRG4 SLC25A12 C1orf87 DMP1 MTNR1B KLHL33 IZUMO4 TRIM10 PRSS41 GRXCR2 ADGB F7 ENTHD1
KCNE1 CLEC5A DLL4 SPINK13 MUC20 SLC39A5 REN TNFSF15 MYBPC3 GSX2 OSR2 SKOR2 CSTL1 SHCBP1L FLI1 KRT72 SCPPPQ1 CFAP97D1 CABCOCO1 CCDC187 PLPP4 MINAR2 GK3 CCN5 PLAAT4
H2AC1 TEX13C SPMIP7 LITAFD FAM240C PNMA8C CFAP97D2 SMIM45 RHEX ARMH2 MAP3K20 MYH6 ACER1 OSTN RNF183 HNF1B ASZ1 LOC124900192 GPR83 KCNT1 C1QL4 GATA1 ARL14EPL FMOD PKD2L1
APOBEC3A ABCC11 ASB5 SRPK3 OR52E5 FAM228A CD79A DCSTAMP GAB4 GRIN1 EDN1 CEBPA FAM222A KLF1 TRADD C11orf16 AKR1B15 GNA15 PALMD PAGE2B NUTM2A CARD9 AGR3 SCGB1A1 PLEKHS1
DYTN STAT6 NIPAL4 HKDC1 PAGE4 CAPSL SLA GPR149 SPATA16 CNR2 BTG4 VMO1 RIIAD1 MOBP RGS4 PRSS38 CGB7 LMOD3 DNTT THBD ANKS4B EPGN RBM20 SCNN1B FOXS1
CHRM1 KIAA1755 TCN1 OPN1LW RAB7B NLRP6 DKK2 NLRP11 SLC10A5 NRGN DDX53 CCDC89 NRSN1 NR2F2 TPH1 MC2R ANXA8 RNF224 LRRC74A LRRC74B WFDC10A AQP1 CEP55 SLC34A1 REM1
KCNH3 IL18R1 SYTL5 SLC22A9 CFAP157 PKHD1L1 MLLT11 ALK PHF20L1 ZNF618 ZBTB38 ANO10 PER3 COLGALT2 ZNF703 CLSTN1 WAC GAD1 LRP5 CDKL1 SLC25A43 COX8A ZNF562 HIPK3 ZKSCAN5
PILRB PDE4C GTF2H2 DAXX CWF19L1 IRAK2 FHIP2A TRPM6

Decreased expression (79):
ABHD17B, SFTPD, LRRIQ3, C2, CMTM2, SLC2A9, SUSD5, NUDCD1, CATSPERZ, ZBTB7A, PLXNA4, FXYD6, CD99, EOLA1, GPRC5B, CWF19L2, TFB1M, GLRX3, GTPBP8, VCX3B, LOC114841035, TP53INP2, PRR22, LOC105378220, CFAP299,
ATP1A4, CPLX1, TMEM236, SPINK14, BRINP2, FOXN4, SPMIP9, NCCRP1, AMER2, CCDC175, SPTBN5, RELN, FCRLB, KRT222, BTNL2, CD8B, NFE2, CRELD1, ICAM5, GOLGA8H, GTF2H3, TBL2, IFT88, MAP3K6, SEMA3B,
MRPS30, CNIH3, TRAF3IP2, ZMYND12, TMEM278, NOS1AP, DNAJC4, CCDC102A, SERPINB9, ANAPC15, BACC1, FSCN1, HDAC8, NEXN, PKIA, GPRASP1, TIAM2, SUSD4, DVL3, NPM1, CCN2, TET1, POLD4, MAP3K9, SYNRG,
DENND10, SLC9A6, DOCK3, GEMIN6
